Organism: Homo sapiens
Source: Harmonizome dataset Tahoe Therapeutics Tahoe 100M Perturbation Atlas
Set type: drug perturbation
Association: gene-drug perturbation associations by differential expression of gene following drug perturbation
Measurement: gene expression by RNA-seq

Increased expression (100):
ATXN1 PLEC FNDC3B MBNL2 GPRC5A KLHL29 HYOU1 PTPRN2 FLNB CTNND1 AGAP1 SEL1L GFPT1 SLC2A1 SLC7A11 SMAD3 MYH9 BCL2L1 KDM6A GCLC SPTBN1 KIF16B PRELID2 SEPTIN9 NBAS
OGT ARHGAP32 MPRIP ANXA11 SHB BTBD9 ZFAND3 LMO7 CTNNA1 SND1 EXT1 ASAP2 ESRP1 EEPD1 PMM2 CAPN8 GRB10 STK24 ATP11A NIBAN2 AVL9 MYOF DDX6 AKAP13 CTBP2
CNOT1 TNFRSF10B CEMIP KMT2C ANKRD11 FNIP1 COG5 MACF1 SEC24D TRIM2 UMAD1 UBE2H TNRC18 PPP1R15A SNX13 CEMIP2 NDRG1 VMP1 PHC3 CMIP MAML2 ARHGEF12 NCOR2 PGM3 FLNA
HUWE1 LRRTM4 EEF1A1 HELZ ALPK1 COG6 SEC61A1 RNASE12 PACSIN2 PICALM PDXDC1 EXOC6B SEC31A SEC23B COPG1 YEATS2 DOCK5 ZNF292 BIRC6 EIF4H NDEL1 TMEM39A AFDN ARFGAP1 YAP1

Decreased expression (100):
- TMSB10 (thymosin beta 10)
- CEACAM5 (CEA cell adhesion molecule 5)
- PTMA (prothymosin alpha)
- GAPDH (glyceraldehyde-3-phosphate dehydrogenase)
- HSP90B1 (heat shock protein 90 beta family member 1)
- FGFR2 (fibroblast growth factor receptor 2)
- B2M (beta-2-microglobulin)
- TPT1 (tumor protein, translationally-controlled 1)
- S100A6 (S100 calcium binding protein A6)
- FTL (ferritin light chain)
- RPS6 (ribosomal protein S6)
- EIF1 (eukaryotic translation initiation factor 1)
- RPL35A (ribosomal protein L35a)
- CEACAM6 (CEA cell adhesion molecule 6)
- NPSR1 (neuropeptide S receptor 1)
- HSP90AA1 (heat shock protein 90 alpha family class A member 1)
- RPS3 (ribosomal protein S3)
- SCD (stearoyl-CoA desaturase)
- S100A10 (S100 calcium binding protein A10)
- EPCAM (epithelial cell adhesion molecule)
- RPS19 (ribosomal protein S19)
- PDIA3 (protein disulfide isomerase family A member 3)
- RPL23 (ribosomal protein L23)
- KRT18 (keratin 18)
- RPLP1 (ribosomal protein lateral stalk subunit P1)
- ARL6IP1 (ARL6 interacting reticulophagy regulator 1)
- HSD17B12 (hydroxysteroid 17-beta dehydrogenase 12)
- HLA-A (major histocompatibility complex, class I, A)
- CTNNB1 (catenin beta 1)
- EMP1 (epithelial membrane protein 1)
- S100P (S100 calcium binding protein P)
- IFI27 (interferon alpha inducible protein 27)
- CALR (calreticulin)
- RPL26 (ribosomal protein L26)
- RPS8 (ribosomal protein S8)
- TOP2A (DNA topoisomerase II alpha)
- AREG (amphiregulin)
- EIF2S2 (eukaryotic translation initiation factor 2 subunit beta)
- AGR2 (anterior gradient 2, protein disulphide isomerase family member)
- RPL19 (ribosomal protein L19)
- H1-0 (H1.0 linker histone)
- PGK1 (phosphoglycerate kinase 1)
- RPS25 (ribosomal protein S25)
- PPDPF (pancreatic progenitor cell differentiation and proliferation factor)
- RPL12 (ribosomal protein L12)
- LOC102724023 (glutamine amidotransferase class 1 domain containing 3B)
- GMDS (GDP-mannose 4,6-dehydratase)
- S100A11 (S100 calcium binding protein A11)
- RPL11 (ribosomal protein L11)
- S100A9 (S100 calcium binding protein A9)
- ENO1 (enolase 1)
- HLA-B (major histocompatibility complex, class I, B)
- ATF5 (activating transcription factor 5)
- RPL8 (ribosomal protein L8)
- HLA-E (major histocompatibility complex, class I, E)
- YWHAB (tyrosine 3-monooxygenase/tryptophan 5-monooxygenase activation protein beta)
- CALM2 (calmodulin 2)
- ACTG1 (actin gamma 1)
- HSP90AB1 (heat shock protein 90 alpha family class B member 1)
- ATP1B1 (ATPase Na+/K+ transporting subunit beta 1)
- AGR3 (anterior gradient 3, protein disulphide isomerase family member)
- CBX3 (chromobox 3)
- PABPC1 (poly(A) binding protein cytoplasmic 1)
- RPS21 (ribosomal protein S21)
- MKI67 (marker of proliferation Ki-67)
- DSTN (destrin, actin depolymerizing factor)
- RPS24 (ribosomal protein S24)
- MYL12B (myosin light chain 12B)
- KRT19 (keratin 19)
- INSIG1 (insulin induced gene 1)
- ACACA (acetyl-CoA carboxylase alpha)
- RPL18 (ribosomal protein L18)
- TMSB4X (thymosin beta 4 X-linked)
- RPL34 (ribosomal protein L34)
- RPL37A (ribosomal protein L37a)
- H3-3B (H3.3 histone B)
- RRBP1 (ribosome binding protein 1)
- RPS16 (ribosomal protein S16)
- NUCKS1 (nuclear casein kinase and cyclin dependent kinase substrate 1)
- GSTP1 (glutathione S-transferase pi 1)
- RPL28 (ribosomal protein L28)
- SYNE2 (spectrin repeat containing nuclear envelope protein 2)
- IFITM3 (interferon induced transmembrane protein 3)
- RPL36A (ribosomal protein L36a)
- PSMA7 (proteasome 20S subunit alpha 7)
- DEK (DEK proto-oncogene)
- PKM (pyruvate kinase M1/2)
- SLC38A1 (solute carrier family 38 member 1)
- PDIA4 (protein disulfide isomerase family A member 4)
- HMGA1 (high mobility group AT-hook 1)
- MYL12A (myosin light chain 12A)
- SLC25A5 (solute carrier family 25 member 5)
- RPLP0 (ribosomal protein lateral stalk subunit P0)
- RPS27A (ribosomal protein S27a)
- IFI6 (interferon alpha inducible protein 6)
- RPS12 (ribosomal protein S12)
- PARP14 (poly(ADP-ribose) polymerase family member 14)
- GNAS (GNAS complex locus)
- ZFP36L2 (ZFP36 like 2 zinc finger CCCH-type)
- CANX (calnexin)

Gene list: Fluvoxamine_KATO III
Fluvoxamine perturbation in KATO III cell line (Tahoe Therapeutics)
